Organism: Homo sapiens
Source: Harmonizome dataset LINCS L1000 CMAP Signatures of Differentially Expressed Genes for Small Molecules
Set type: small molecule perturbation
Association: gene-small molecule associations by differential expression of gene following small molecule perturbation
Measurement: gene expression by L1000 assay

Increased expression (80):
TGFBI, 1060P11.3, GUSBP11, COL6A2, S100P, NEB, RAMP1, NCAM1, FSCN1, GAL, F13A1, FCGBP, HOMER3, H2BC8, MAGEB2, REG3A, PDLIM3, IGHM, LOC100286895, ABLIM3, SRGN, FABP6, GAS6, CST6, CD74,
KRT20, SCD5, TRIB2, CAPN2, CALR, RNASE1, CADM1, RNF128, PLVAP, MMP12, WNT5A, H2BC12L, ENTPD1, NELFCD, GABRE, VEGFA, IGLJ3, TIMP3, IL1R2, IGKC, PLEK2, TNFRSF17, TTN, STC1, S100A8,
DHRS2, MGP, HBE1, MMP11, TMEM158, IGHD, CHN1, IGLV3-19, RAB2A, SFRP1, BEX1, IGLV2-23, XIST, APOA4, LAPTM5, H1-2, HPCAL1, H2BC9, CHI3L1, IGL, FN1, DEFA5, NELL2, FOSL1, ID1,
MYCN, ABHD6, COLEC12, TPM4, H2BC21

Decreased expression (162):
ABI1, AMD1, ANK3, ANP32E, APOBEC3B, APPBP2, ARHGAP29, ARMCX1, ARMCX2, ARMCX6, ATF1, ATP6V0B, ATP6V0E1, ATP6V1A, BASP1, BIRC5, BNIP3, C6orf62, CAPZA2, CDK1, CDK4, CDKN1B, CELF2, CEP55, CHEK2,
CHPT1, CLINT1, CP, CTSH, CTSK, CXCL12, CYP1B1, DCK, DCPH1, DEFB1, DEK, DLD, DLGAP5, DMAC2L, DNAJB1, DYNLT3, EED, EEF1AKMT3, EGR3, EIF1AX, ENTPD4, ERBB3, FANCI, FOXJ3, G0S2,
G3BP1, G3BP2, GCH1, GGH, GMFB, GPX3, GSPT2, GTPBP8, GULP1, HACD2, HDGFL3, HLF, HLTF, HNMT, HOXC6, HOXD1, HPRT1, IGF1R, IPO7, KIF11, KIF14, KIF2C, KLF4, KRT14, LACTB2,
LUC7L3, LYPLA1, LYSET, MAD2L1, MARCKS, MBP, MEGF9, MELK, MET, MGLL, MOAP1, MPZL1, MTHFD2, MUC1, MYCBP2, MYH10, MYO5C, NAV2, NBN, NFIB, NOTCH2NLA, NQO1, NR4A2, NRIP1, NUP62,
OXR1, OXTR, PAICS, PBK, PEG10, PLS1, PRDX1, PRKAR1A, PRPF4, PRPS2, PSMG1, RAB40B, RACGAP1, RAD51AP1, RAD54B, RBBP8, RBM3, RBM47, RCN2, RDH11, RETREG1, RNF167, RPS4Y1, RRP1B, SAMD4A,
SEH1L, SERPINB9, SGCE, SGK1, SLC25A4, SLC25A46, SLC7A1, SMC2, SMS, SRSF11, STC2, STK39, TCIM, TFPI2, TGFBR2, TJP2, TM2D3, TMEM126B, TMEM165, TNFRSF10B, TOP2A, TSNAX, TSPAN31, TSPYL1, TSPYL5,
TXNDC9, UBE2C, UCHL1, UGCG, USP1, VRK1, WFDC2, XBP1, XPO1, XPO7, YME1L1, ZMYM2

Gene set: BRD-A43640821_-666_MCF7_24.0_h_10.0_um
